Organism: Homo sapiens
Source: Harmonizome dataset LINCS L1000 CMAP Signatures of Differentially Expressed Genes for Small Molecules
Set type: small molecule perturbation
Association: gene-small molecule associations by differential expression of gene following small molecule perturbation
Measurement: gene expression by L1000 assay

Increased expression (45):
PDE4B GJA1 CPD RAP1GAP2 IFITM2 CLEC2B CLU PDZK1IP1 CRISP3 P4HTM RGS1 ELF3 HSD17B11 DAB2 AKR1C1 TPP1 LCN2 HDAC6 BAD HBB SYNE3 SELENOP IDS TCTA ALDH1A1
COL3A1 GPATCH8 IFITM3 AKR1B10 CAPN1 CCDC92 1060P11.3 VAT1 SCNN1A MTUS1 ALDH3A2 DHCR24 AKR1C3 SYT1 DLK1 AKR1C2 AQP1 TRIM16 JUP NEAT1

Decreased expression (46):
FABP5, PDLIM4, EFEMP1, PURA, PLOD2, HBEGF, LAMC2, CDC20, POSTN, NFIB, RBM34, HEY1, PDLIM1, GATA3, MGLL, KIF14, PKP1, FOSL1, GPM6B, SERPINE2, HSPD1, LPXN, RAD51C, TNC, ATAD2,
CCNE2, NEB, PHLDA1, TMEM45A, FXYD6, GSDME, MTERF3, RPS11, NTS, PLAT, RBP1, FABP7, PLK1, SLCO4A1, SYNM, SFRP1, CAPN6, TMEM158, CDH2, VCAN, RND3

Set: BRD-K20526256_HG-14-10-04_HCC515_24_h_1.11_um
